Organism: Homo sapiens
Source: Harmonizome dataset Tahoe Therapeutics Tahoe 100M Perturbation Atlas
Set type: drug perturbation
Association: gene-drug perturbation associations by differential expression of gene following drug perturbation
Measurement: gene expression by RNA-seq

Increased expression (100):
ITGA2 PTGS2 TMEM156 TXNIP ITGA1 NRP1 GAPDH OSMR HIF1A GLIS3 PHLDA1 PRRC2C MCTP2 PELO NRIP1 ABCA1 TXNRD1 MKI67 EREG CYP1B1 SOS1 CDCP1 TOP2A SYT1 PLOD2
PTBP3 CD44 HS2ST1 TFPI CAB39 SSH1 FOXP1 GPCPD1 APLP2 CENPF WWTR1 SMOX PTPN12 PPFIBP1 P4HA1 KLHL5 ADD3 ATP2B1 SMYD3 AKAP12 PLPP6 MAP4K4 SYNJ2 TSC22D1 PTPN14
TMEM165 IL6ST FAF2 ETV6 SPRED1 ARHGEF12 FBXL5 AHR ITGB5 RERE RUNX2 MAP3K9 ETV1 BNIP3 TBL1XR1 FNBP1 SMURF2 ATP2B4 FTH1 ARID2 SPRED2 CEP350 CD46 RHOBTB3 UBE2K
FRYL KTN1 DST ZBTB20 RAB31 ZMYND8 NUCKS1 PPP1R12A ETNK1 CLOCK B4GALT5 TBC1D5 TGFBR2 CCNJL ANP32E ARHGAP5 HUWE1 LCOR CAND1 AP1G1 PNISR ANO6 SP3 PTBP2 AOPEP

Decreased expression (100):
NRG1 HSPA5 FN1 PTMA GRB10 ZSWIM6 SQSTM1 ABL2 INTS6 HSP90B1 HLA-B SLC5A3 CADM1 KCNMA1 TPT1 SPAG9 LMNA RPL26 CXCL8 RABGEF1 RPL37A TMSB10 GNAS TRIO ARIH1
MRPS6 RAB1A RPL35A AEBP2 EMP1 ZC3HAV1 HILPDA S100A6 NDRG1 RPS12 SERPINE2 JUN CD55 RPS24 SLC25A37 LRRC23 RPL31 TFPI2 CAPZA2 TENM4 FMNL2 RPL12 CRIM1 ACTG1 RACK1
CANX S100A10 NPM1 SOD2 RPL19 NOP58 SEMA4A TUFT1 ARHGAP35 IER3 PPP1R15A RND3 H1-0 GFPT1 FOS ATP1B1 RPLP1 EIF3A LIMCH1 SCD CAMK1D PALLD STC2 IFRD1 SOX9
AHNAK CTBP2 TMSB4X RPL34 PARP14 TMEM263 AHNAK2 EIF2AK3 SLC35F3 HSPH1 MMP13 RPL11 SHC3 VCL DSCAM CCDC138 PLCB1 SFTPA2 RPS8 EIF3E RHEB DDIT4 KDM3A UBE2E2 RPS6

Set: Neratinib_SW 900
Neratinib perturbation in SW 900 cell line (Tahoe Therapeutics)
